# CPC011 VCAP 24H-dexbrompheniramine-10.0

Organism: Homo sapiens
Source: Enrichr library LINCS L1000 Chem Pert
Set type: genes differentially expressed after treatment with a drug or compound
Resource: https://clue.io/

Up-regulated or higher (16):
ASGR2, BRCA2, CDK2, EFCAB11, EIF1AX, EPAS1, GNAT1, HDGFL3, KIAA0894, LOXL3, MTCL1, NR2E3, NR4A3, NRIP3, PROS1, WDR7

Down-regulated or lower (21):
ADGRB1, ADRA1A, AKT1, ATXN1, AURKA, BAHD1, CDKN2D, DNAJC2, DSP, ELK4, FBLN2, FEZ2, HADHB, HAVCR1, IQGAP1, MAPRE3, PAK4, PGRMC1, SKIC2, ZXDB, ZXDC
